CPC004 PC3 24H-nocodazole-10.0
Homo sapiens, Enrichr library LINCS L1000 Chem Pert

Set type: genes differentially expressed after treatment with a drug or compound
Resource: https://clue.io/

Up-regulated or higher (32):
- AHNAK (AHNAK nucleoprotein)
- AP3S2 (adaptor related protein complex 3 subunit sigma 2)
- ARID1A (AT-rich interaction domain 1A)
- BCR (BCR activator of RhoGEF and GTPase)
- C6orf120 (chromosome 6 open reading frame 120)
- CAMTA1 (calmodulin binding transcription activator 1)
- CASP1 (caspase 1)
- CCL18 (C-C motif chemokine ligand 18)
- CD4 (CD4 molecule)
- CENPS (centromere protein S)
- CMPK1 (cytidine/uridine monophosphate kinase 1)
- EMC7 (ER membrane protein complex subunit 7)
- GPR65 (G protein-coupled receptor 65)
- HAVCR1 (hepatitis A virus cellular receptor 1)
- HNF4G (hepatocyte nuclear factor 4 gamma)
- HNRNPUL2 (heterogeneous nuclear ribonucleoprotein U like 2)
- INTS9 (integrator complex subunit 9)
- IVD (isovaleryl-CoA dehydrogenase)
- LST1 (leukocyte specific transcript 1)
- MTMR1 (myotubularin related protein 1)
- NPEPL1 (aminopeptidase like 1)
- OXCT1 (3-oxoacid CoA-transferase 1)
- P4HA2 (prolyl 4-hydroxylase subunit alpha 2)
- PAX8 (paired box 8)
- PDHX (pyruvate dehydrogenase complex component X)
- PHKB (phosphorylase kinase regulatory subunit beta)
- PKLR (pyruvate kinase L/R)
- RAD50 (RAD50 double strand break repair protein)
- REEP4 (receptor accessory protein 4)
- SOX11 (SRY-box transcription factor 11)
- TAF1A (TATA-box binding protein associated factor, RNA polymerase I subunit A)
- TLR5 (toll like receptor 5)

Down-regulated or lower (48):
ATF4, CLTC, RUVBL1, ERG, IQGAP1, SYPL1, DPM3, PPIA, CHN2, ARTN, BCAR3, AMD1, MYL9, PSMA7, PHC1, CCL4, CA4, AKAP13, BLK, FBXW10B, ZNF862, CENPN, ZNF132, SULT1E1, ABCG1,
HDAC6, KIF14, HLA-DQB1, FZD1, APOC4, ACTG1, MAPKAPK2, RECK, ADGRE3, BRCA2, LSR, CASP10, EID1, CES3, DUSP3, ACTB, KRT31, PPFIBP2, YRDC, ASGR2, ZNF821, APOD, DDX3X
